# BRD-K41895714_AS-605240_A375_24_h_1.11_um

Organism: Homo sapiens
Source: Harmonizome dataset LINCS L1000 CMAP Signatures of Differentially Expressed Genes for Small Molecules
Set type: small molecule perturbation
Association: gene-small molecule associations by differential expression of gene following small molecule perturbation
Measurement: gene expression by L1000 assay

Increased expression (177):
PLPP1, SLC6A8, MAGED2, DUSP1, HBP1, SPATA20, PYCARD, RABAC1, BEX4, BST2, RBP1, AHNAK2, MVP, HLA-DPA1, PLAAT4, DHX40, TRIM22, SCRG1, RARRES2, MEF2C, EAPP, FLRT2, NFKBIA, MFAP5, SULF1,
AHNAK, PYGL, YPEL5, VAV3, NUPR1, SSBP2, DDR1, EFNA1, MATN2, TMT1A, HOOK2, TPD52L1, PRUNE2, DNAJB2, APOD, TSPAN31, IRF9, ITM2C, TPP1, ISG15, C1RL, ALDH1A1, SPAG4, SYNPO, PDCD4,
ATP1A2, SULT1A2, PDGFD, PLA2G2A, KIFAP3, DGLUCY, PLP1, ARMCX2, TRAPPC6A, MAF, BTBD3, FOXO4, GJA1, ITGAM, MTSS1, HLA-DPB1, 1060P11.3, STON1, H2AC6, ATP1B1, TNNC1, PIR, SERPINF1, FOLR1, DCN,
MXI1, HLA-B, SPON2, TM7SF2, EPHA3, PNRC1, CAPN3, SCPEP1, COL11A1, CAPN1, SOX2, IFI6, HLA-G, HLA-C, ABCA8, CBLB, FILIP1L, PLEKHB1, GSTA1, H2BC5, CFB, TNNT1, FGFR3, ACKR3, SULT1A1,
ASPN, PPIC, FOSB, CCND2, AUH, HLA-DMA, FBLN1, SIDT2, VAMP1, ROGDI, GLS, GPC4, DECR1, PCP4, BTG2, CRYAB, CCN3, IGFBP5, ORAI3, MXRA5, PBXIP1, ATF3, ALDH3A2, GSN, NHERF1,
AQP1, MINDY1, NCAM1, TNFSF10, C3, ATP2B4, GPM6B, LTBP3, ST6GALNAC2, JUN, SKAP2, ST6GAL1, NME3, PFN2, SH3BGRL, HLA-E, HSPG2, TMEM135, FDXR, HLA-DRB1, COL21A1, GSTA4, PLAAT3, NFIL3, ANXA4,
CITED2, LAMB2, C1R, PBX1, THBS3, SPTSSA, FADS3, PIK3R1, HCFC1R1, CDKN1C, AOPEP, ARL6IP5, MUC1, TXNIP, SELENOP, LMBRD1, METRN, KLHL24, EFEMP2, ADIRF, PRSS23, PSMB9, TRIM2, PLEKHA5, RXRA,
POLD4, TNS3

Decreased expression (165):
ASF1B, PLK1, SUV39H1, BOP1, MGLL, TM4SF1, ETV4, MCM4, HSPA8, MUC5B, EXO1, CDK1, GINS2, SPRY2, TPX2, AURKB, MCM2, IGFBP3, P2RX5, NOLC1, NOP16, MCM7, TMEM158, DDX21, AMD1,
TLR4, TSPAN8, PDSS1, BASP1, LMNB2, MELK, HNRNPAB, LIF, DCBLD2, DUSP5, RRM2, MYBL2, PFAS, ATAD2, CDCA4, STC1, PDLIM5, HMGA2, SLC20A1, GNG11, PHLDA1, RCC1, CCNA2, EIF4EBP1, NUP58,
MYBL1, HSPA1A, SCML1, CEMIP2, UPP1, DKC1, STX1A, PMAIP1, CCNF, RAD51, ANP32E, MAD2L1, CCNE2, DSCC1, PPIF, BIRC5, ACTN1, HSP90AA1, CENPU, HSPH1, KIF15, KIF18B, CEP55, NCAPG2, PHLDA2,
GTPBP4, FOSL1, CXCL1, TYMS, PPARG, HES1, FOXM1, POLR1G, NT5E, NME1, RFC3, SPRY4, CDC6, HJURP, RFWD3, DUSP6, DTL, CDC25A, SLCO4A1, KCNN4, MKI67, NET1, HMGB2, CENPA, MAFF,
CTPS1, DUSP4, TFPI2, FEN1, AURKA, POLR3K, TSR1, HMGA1, PBK, MCM3, RFC2, MRTO4, UBE2C, SHCBP1, NETO2, CD24, ETV1, IER3, TIPIN, YKT6, DNAJC9, ENC1, MAP2K3, DKK1, PNP,
COL4A2, FABP5, GTSE1, ZWINT, SACS, SFRP1, HBEGF, MICAL2, HELLS, SEH1L, MTHFD2, ODC1, SPC25, SRM, DDAH1, BRCA1, AGO2, SYNCRIP, RRS1, KRT18, CDC45, CCND1, TRIP13, GPRC5A, SLC25A15,
S100A9, AGTR1, PLAUR, TMPO, TOP2A, SPTAN1, MCM10, NFIB, TSPAN5, GAL, ITGB5, NRGN, NEIL3, POLE2, EPHA2
